Gene list: LJP005 MCF7 24H-tozasertib-10
Species: Homo sapiens
Database: Enrichr library LINCS L1000 Chem Pert
Set type: genes differentially expressed after treatment with a drug or compound
Resource: https://clue.io/

Up-regulated or higher (45):
- HSPA2 (heat shock protein family A (Hsp70) member 2)
- TSPAN1 (tetraspanin 1)
- HLA-E (major histocompatibility complex, class I, E)
- CPB1 (carboxypeptidase B1)
- NRN1 (neuritin 1)
- TXNIP (thioredoxin interacting protein)
- SGK1 (serum/glucocorticoid regulated kinase 1)
- TSC22D3 (TSC22 domain family member 3)
- MSN (moesin)
- RARRES1 (retinoic acid receptor responder 1)
- APOE (apolipoprotein E)
- TFF3 (trefoil factor 3)
- HLA-G (major histocompatibility complex, class I, G)
- FOXO4 (forkhead box O4)
- RAP1GAP (RAP1 GTPase activating protein)
- CCN2 (cellular communication network factor 2)
- SELENOP (selenoprotein P)
- BTN3A2 (butyrophilin subfamily 3 member A2)
- PLAT (plasminogen activator, tissue type)
- NUPR1 (nuclear protein 1, transcriptional regulator)
- SORBS3 (sorbin and SH3 domain containing 3)
- C1QA (complement C1q A chain)
- SERPINA3 (serpin family A member 3)
- ERBB3 (erb-b2 receptor tyrosine kinase 3)
- STOM (stomatin)
- CLCA1 (chloride channel accessory 1)
- NDRG1 (N-myc downstream regulated 1)
- H2BC8 (H2B clustered histone 8)
- MINDY1 (MINDY lysine 48 deubiquitinase 1)
- ITM2A (integral membrane protein 2A)
- SERPINB6 (serpin family B member 6)
- GNAI1 (G protein subunit alpha i1)
- CEACAM6 (CEA cell adhesion molecule 6)
- FAM171A1 (family with sequence similarity 171 member A1)
- MVP (major vault protein)
- CD163 (CD163 molecule)
- HLA-C (major histocompatibility complex, class I, C)
- ADAMTS1 (ADAM metallopeptidase with thrombospondin type 1 motif 1)
- SPON2 (spondin 2)
- TF (transferrin)
- GYPC (glycophorin C (Gerbich blood group))
- WIPI1 (WD repeat domain, phosphoinositide interacting 1)
- H2AC6 (H2A clustered histone 6)
- PTGS2 (prostaglandin-endoperoxide synthase 2)
- COLEC12 (collectin subfamily member 12)

Down-regulated or lower (33):
- CDC25A (cell division cycle 25A)
- GCH1 (GTP cyclohydrolase 1)
- TFRC (transferrin receptor)
- CYCS (cytochrome c, somatic)
- CALM1 (calmodulin 1)
- SPRED2 (sprouty related EVH1 domain containing 2)
- ADGRG2 (adhesion G protein-coupled receptor G2)
- HAT1 (histone acetyltransferase 1)
- MCM4 (minichromosome maintenance complex component 4)
- CLU (clusterin)
- LRRC17 (leucine rich repeat containing 17)
- JAG1 (jagged canonical Notch ligand 1)
- TNFRSF21 (TNF receptor superfamily member 21)
- PRPF4 (pre-mRNA splicing tri-snRNP complex factor PRPF4)
- S100A8 (S100 calcium binding protein A8)
- S100A9 (S100 calcium binding protein A9)
- AQP3 (aquaporin 3 (Gill blood group))
- LOXL1 (lysyl oxidase like 1)
- TLR4 (toll like receptor 4)
- MCM2 (minichromosome maintenance complex component 2)
- RTN1 (reticulon 1)
- H2AX (H2A.X variant histone)
- CDC42 (cell division cycle 42)
- GINS2 (GINS complex subunit 2)
- MCM6 (minichromosome maintenance complex component 6)
- FEN1 (flap structure-specific endonuclease 1)
- KYNU (kynureninase)
- SMC1A (structural maintenance of chromosomes 1A)
- RANBP1 (RAN binding protein 1)
- CAPN1 (calpain 1)
- KRT7 (keratin 7)
- RFC2 (replication factor C subunit 2)
- ADD3 (adducin 3)
